# SRP68

Organism: Homo sapiens
Source: CM4AI KOLF21J CRISPRi Gene Perturbation Atlas, Harmonizome

Up-regulated genes (9):
ANXA8, CDK2, DAPK2, DDX43, MTURN, OGA, P2RY12, SMAP2, ZNF155
